Organism: Homo sapiens
Source: Enrichr library RNAseq Automatic GEO Signatures Human
Set type: genes differentially expressed between conditions of a GEO RNA-seq study

Up-regulated or higher (250):
MSI1, DPYSL2, CDH2, TUBB2B, HMGA2, LRRC8B, CERS6, AUTS2, SEMA3A, SEL1L3, CSRP2, UBE2E3, ARHGEF40, EPHA4, BOC, SV2A, AXL, SFRP1, CRMP1, ZFP36, EMB, EGR1, RGMA, TMEM132B, TCF7L1,
VANGL2, PHC1, PODXL, HLA-A, PREX2, MAL2, PTPRS, TAGLN, CDH6, IGF2BP1, MSI2, ACTN3, HES1, CACNG7, ITGA7, PHLDA1, AGPAT5, IGFBP2, OTX2, SFRP2, VRTN, HEPH, MIR1915HG, GPC3, EDNRB,
PLCL2, CBX5, ZNF423, EGR2, PTPRZ1, TMEM98, SOX21, DPYSL4, ADGRL2, SOX2, DDIT4, FREM2, CCDC88A, WASF3, FOS, TMEM47, SALL2, LDHA, ADCY6, EFS, PLCH1, SYNGAP1, FHL1, GREB1L, COL4A5,
PCDH11X, ARMCX2, SLC7A3, ALPK3, DRAXIN, NRARP, PTPN13, FZD7, MEX3A, CYP26A1, ZNF521, GJC1, STC1, CLU, TUNAR, COL18A1, FGFR1, SPRED1, RCOR2, SORL1, ROR1, COL7A1, USP44, TMEM123, ZNF219,
SPRY4, SOX11, FEZ1, TRIB2, PTPRG, ZIC5, DNM1, PCDH18, RGS5, GLI2, ID4, TXNIP, MYEF2, KIF5C, SMO, EFNB1, MLLT11, MAF, ENC1, PRKAR2B, SALL1, OBSL1, ADAMTS7, CLIP3, MAGED4,
CA11, PCYT1B, C1orf198, PGAP1, CPE, ANTXR1, CPT1C, PFKFB3, OLFM2, LRRN1, FLT1, NAP1L3, HIPK2, TP53I11, SERPINE2, EPHA2, OAZ2, ARAP3, KDR, VAT1L, NAB2, FAM13A, TRAF5, PGM1, BEX3,
CNMD, AP1S2, SEMA6B, CNKSR2, PDK1, CACHD1, LRP8, SPTBN2, ZNF618, TNC, ZIC3, NLGN4X, PTGIS, CRABP1, CCN2, CRABP2, CER1, NT5DC2, ARHGEF9, SYT11, B4GALNT4, CD24, AASS, DMKN, BST2,
ANOS1, IVNS1ABP, ABI2, DLK1, DCLK1, TBC1D4, SEPTIN3, SEMA3F, PMEL, DUSP4, CCND2, FBN2, COL2A1, VIM, ZIC2, NEBL, MMD, PPP2R1B, MAGED4B, HS6ST2, ID3, LIN28A, NUDT10, ARL4C, GULP1,
PDZD4, SMS, SLC36A4, MARCKS, ARHGEF19, FZD2, UNC119B, NOTCH3, GPC4, FSTL1, P3H2, NBEA, EPHA1, FST, TRERF1, CHD7, DUSP6, FGFBP3, MEST, AMOTL1, PRTG, DPYSL5, DPYSL3, RARG, UCHL1,
CADM1, MFGE8, ID2, HAS3, TCF4, PAM, PIMREG, NSD2, PKDCC, UNC5D, KIF1A, NUDT11, IGFBP5, PTPRD, SYT6, ALCAM, COL4A6, LIMD2, IDS, EGR3, FKBP10, PTBP2, NOTCH2, SDK2, CNTNAP2

Down-regulated or lower (250):
A4GALT, ABCA1, ABCG2, AC007326.1, ACO2, ACOX1, ACSL3, AK4, AKAP1, AKAP12, ALDH1L2, ALDH2, ALPG, ALPP, ANXA2, ARL8B, ARPC1B, ASH2L, ASRGL1, ATAD3B, ATG3, ATG9B, ATP12A, ATP6V1B1, ATP8B2,
BRWD3, C2CD3, CA13, CA2, CBFA2T2, CCNE1, CD320, CD55, CD81, CDHR1, CDKN1C, CEBPA, CFLAR, CGA, CHST2, CLIP1, CNR2, CPT1A, CRIP1, CSF2RA, CTH, CTSL, CYP11A1, DACT2, DCAF4,
DCPH1, DEGS1, DEPTOR, DNAJC15, DNMT3L, DOCK9, DPPA3, DPPA5, DUSP16, DYSF, ECHDC2, EEIG2, EFHD1, EFHD2, EFR3A, ELF3, EPPK1, ERVW-1, EXPH5, F11R, F3, FABP3, FBXO36, FEZ2, FGF4,
FUCA1, GABARAPL1, GALNT6, GAS7, GATA2, GCNT1, GDF3, GFPT1, GINS3, GLDC, GPNMB, GREM2, GRHL1, HMOX1, HRK, HSPB8, IFI16, IL32, IL6R, IL6ST, ILRUN, IPMK, ITGB5, JADE2, JAK1,
JPT1, KHDC1L, KLF4, KLF5, KLF9, KLHL18, KLRG2, LASP1, LCP1, LEFTY2, LIPH, LOX, LPIN1, LRPAP1, LYN, MAN1C1, MARCHF8, MBNL3, MDM2, MFAP3L, MGLL, MPP1, MRPL18, MRS2, MT1G,
MT1H, MT1X, MTHFD2, MTUS1, MYBL2, NANOG, NANOGP1, NANOGP8, NBPF11, NCEH1, NCOA1, NCOA3, NDUFAB1, NDUFV1, NEFH, NFKB2, NHERF2, NLRP2, NLRP7, NNT, NODAL, NRBF2, NSMAF, NUDT4, NUPR1,
OAT, OSMR, OVOL1, PDE4A, PGF, PHKA1, PINK1, PLBD1, PLEKHB2, PLPP1, PLXND1, PMEPA1, PPARGC1B, PRDX1, PRKAR2A, PRSS12, PTGES, PTPRU, PVR, PYGB, RAB15, RBM3, REEP1, RESF1, REST,
RFLNB, RLIM, RNF125, RRAD, SAMHD1, SBDS, SDC4, SENP2, SEPHS2, SERPINB6, SERPINB9, SGK1, SH2D4A, SLC12A3, SLC16A10, SLC23A2, SLC25A16, SLC25A44, SLC35F6, SLC38A9, SLC40A1, SLC66A2, SLC66A3, SLC7A2, SLC7A7,
SLCO4C1, SLK, SMARCA2, SMPDL3A, SP6, SPARC, STS, SUSD2, SYNJ2, TACC1, TAF13, TAF4B, TAGLN2, TBC1D23, TBCD, TBX3, TET2, TFCP2L1, TGFBR3, TINAGL1, TMBIM1, TMC5, TMEM154, TMEM41B, TNFRSF8,
TNFSF9, TRH, TRIB3, TRIM26, TRIML2, TUBB4A, UAP1L1, UGCG, UHMK1, UPP1, USP13, VSIG10, VWA1, WARS1, WASL, WNT3, YPEL2, ZFP42, ZNF468, ZNF486, ZNF552, ZNF585A, ZNF600, ZNF808, ZYG11A

Gene set: 3D Chromosome Landscape Pluripotent GSE69647 1
Study: GSE69647
